Gene list: altretamine-4627
Species: Homo sapiens
Database: Harmonizome dataset CMAP Signatures of Differentially Expressed Genes for Small Molecules
Set type: small molecule perturbation
Association: gene-small molecule associations by differential expression of gene following small molecule perturbation
Measurement: gene expression by microarray

Increased expression (99):
ADGRG1, ANKRD6, APBB1, APC, BCL6, BNC1, C2CD2L, C5AR1, CA12, CASP1, CBL, CCDC85C, CD74, CD79B, CEP290, CPB2, CPLANE1, CSF1, CWF19L1, CYBA, DCAF11, DCN, DGKE, DNAJB12, FCAR,
FCF1, FLJ11292, GLRA1, GNG4, GREB1L, GRK2, HIC2, HSD17B8, IL2, INO80D, JHY, KLHL22, KRIT1, LCOR, LINC00115, LPL, MANBA, MINDY1, MMP7, MMP9, MOB3B, MUC6, MVB12B, MYL10, NAB1,
NCLN, NEB, NFKBIL1, NRP1, OGFR, OR12D3, PACRG, PAK3, PARP8, PATJ, PCDH1, PCDHB3, PCNX1, PDE4DIP, PHLDB1, PIK3R1, PLA2G1B, POM121, R3HCC1L, RANBP3, RASAL2, RETREG1, RPH3AL, RPS6KB1, RRAGD,
RRN3P1, RUNX1, SARM1, SCN10A, SEMA4A, SETD1A, SETDB1, SLAMF7, SLC19A1, SLC6A11, SNAPC5, SNCG, SOCS6, SPRR2B, SVIL, TCF4, THRB, TNFRSF11B, TRIM14, TUBGCP2, UBE2B, VCAN, WDR4, ZHX3

Decreased expression (93):
ACE, ADGRB2, AGO4, AKR7A3, ALOX12, ALPK1, ANG, BDH1, BIN3, CLCN5, CLDN1, COG4, COMP, CPNE7, DCAF4, DSE, EFNB1, ERCC4, EYA3, FAM120C, FBRS, FBXO2, FILIP1L, FRMPD1, FSTL3,
GCNT2, GPR19, GPRASP3, GSTA3, H2AC11, H2AC15, H2AC16, H2AC18, H3C11, HOXA1, HPR, HRH2, HYAL3, ICOS, IFT140, IGKV3-20, IL1RAPL2, JUNB, KLF13, KRT33A, LIG4, LIME1, LINS1, LOC100129648, LOC100287590,
LY6D, MBTD1, MBTPS2, ME3, MRNIP, MTSS2, MUC3B, MYH15, NDP, NEUROD1, NPPB, NR1H4, NSUN6, NTF3, OLFM4, OR1G1, PCDH12, PDE8B, PIGZ, PISD, PRM2, PTK6, RIMBP2, RUNX1-IT1, SARS2,
SERGEF, SLC25A40, SLC4A8, SPINK1, ST20, STAB2, STEEP1, TINAGL1, TNFRSF14, TRMT9B, TRPV6, TSNAXIP1, TSPAN2, WNT1, ZFP30, ZNF208, ZNF276, ZXDC
